# GSE168602,GSE168604 2 V 1 SELUMETINIB HUMAN

Organism: Homo sapiens
Source: Enrichr library RummaGEO DrugPerturbations 2025
Set type: genes differentially expressed after treatment with a drug or compound
Resource: https://rummageo.com/

Up-regulated or higher (1035):
PER2, SLC6A4, CREB3L3, ANKS4B, ZNF660, TTC3, ENPEP, GOLM1, AMY2B, SLC9A2, TP53INP1, PARP9, ATG16L2, SCN2A, NOD2, KLHDC2, GPR132, VRTN, SIDT2, IRF9, ASGR2, CDH17, RAPGEFL1, RRBP1, CDA,
VPS28, CCDC28A, EDN3, VSIR, MIB2, VAV1, ACSF3, GTF2IRD2B, POF1B, FN3K, HHLA2, HEXD, CCDC191, ITGA1, ABHD4, VEPH1, SORBS1, BTG1, THBS3, BAZ2B, ANKRA2, EFNA1, DEPTOR, FZR1, ZNF700,
PRAP1, RAB3D, CRAT, CREB3L1, EEF2K, IL11RA, CFAP276, ZNF383, NUMB, ASXL3, BOD1L1, PBXIP1, NBPF1, CRACR2B, YIPF2, STK32C, NPC2, PRSS23, RASA4B, CLIC6, PCNX1, OPHN1, FAM178B, REL, DHX58,
CLMN, NPNT, CASP9, ZFP14, WDSUB1, CCL28, MARVELD3, RAB4B, CFI, HECTD4, SCART1, PAQR6, LZTS3, ABO, PLD3, MUC13, KRABD2, AZU1, BRWD3, ANKRD44, PTPN6, ZNF837, TFPI, NCOA2, KLHL24,
PLEKHM3, TC2N, CLCN4, SERINC5, UGT2B7, TRPV3, C14orf93, SIMC1, SH3RF2, APBB3, NBR1, APOL1, DOK7, CFB, GABPB2, MAP3K9, OPTN, GNS, FUCA1, VDAC2, AQP7, TBX4, AMN, CES2, MUC20,
DNAJC4, SUMF1, NHSL1, C4orf33, PLXNC1, LDHD, ACADS, DUSP8, KLF5, MMP24OS, NCOA3, HSF4, KAT6B, HMGCL, KCNK10, TP53INP2, RAB40B, PRSS8, TMED6, DAZAP2, TNNT2, SPON2, KITLG, SLC25A34, TRIM58,
ELAPOR1, SC5D, OCLN, APAF1, TSC22D1, ANKRD13A, TSC22D4, NISCH, CES1, CLINT1, NOXA1, UGT2A3, TOX3, KLC4, JUND, ERMAP, SAT2, ZNF652, FUZ, TBC1D3L, GALNS, TRIM3, ACSS2, LNX2, FOXN3,
SPTBN4, AP5Z1, CCDC180, CDHR5, PNPLA8, SCNN1A, TP53, AMACR, MAP1LC3A, UPK3A, SEC16B, NFIX, BTG2, CMIP, PIAS4, TRIM2, PDK2, ADD1, BMF, KDM3A, CD24, POGZ, ZNF395, ZFYVE1, TDRD12,
SERPINF2, TLX1, NFATC4, RBM20, GAB3, MANBA, KIAA1217, CCDC6, FZD4, CTSS, ING4, NOP53, CD68, MLXIP, ERMP1, CHST12, PBX1, AASS, BCKDHA, RAB11FIP4, TNIP1, TLCD2, SMPD3, RASL10A, ITPKC,
CRYM, NPIPB3, HABP2, KCNK5, LDAF1, INHBB, CLDN9, DNASE2, CALCOCO1, SPATA13, FCSK, PROS1, UBA7, L3MBTL1, KLLN, CBX7, TP53I13, HNRNPC, FGF11, MICU1, FGGY, QRFP, GPT, CADPS, ZER1,
KLHL26, ESPN, KIAA0319L, DPEP1, BKGD, ZNF217, ZNF440, HSPB1, TENT5A, SYNE2, FAM117A, FRYL, PNPLA2, ZNF491, BBS9, SECTM1, MTURN, TAGLN, ZAN, FCHSD1, GRN, FOXO3, BLTP1, CTSA, EXOC3L4,
PIWIL2, PRDM6, SYNRG, JUP, CAPN5, WWOX, PDLIM1, TTC9, CA3, ERBB2, TTLL1, MB, CD200, PHLDB1, LRIG2, CPT2, ARFGAP3, OR2M3, GLUL, DCAF6, TAPBP, MUC1, RAB15, IFI30, NAV3,
CORIN, COL9A2, DNAAF3, PAOX, ERICH4, SLC25A42, MAN2A1, SMIM24, PTEN, SLC12A2, UCP2, GOLGA6L9, SNX30, ARFGAP1, PMFBP1, FBXO32, ZNF768, ORMDL3, POU2AF3, REPS2, CRYBG2, ZNF763, ZNF10, GSTA1, TCF7,
CCNDBP1, PHACTR1, IRF4, SLC6A19, TXNDC16, ENDOV, SIAE, CAMK1D, GOLPH3L, CUL7, TMEM94, DNAJB2, CASP4, XAB2, DAB2, GSE1, KANSL1L, PLEKHG5, GPR161, TTC21A, PRAM1, NEB, LYZ, PAIP2B, ADAM10,
ACBD5, ATF3, HPS1, SMIM14, DSCAM, SDC1, CHD6, RALGPS2, TNS2, SEMA4C, MMP28, MAGED2, KCNK17, RGL2, ZNF836, CLDN4, ZNF608, DCAF11, SACK1F, AGFG2, SLC44A1, PDGFA, TPPP, SIAH2, SPIRE2,
CLIC3, SLC6A3, SP6, PRUNE1, NUDT14, SSTR1, CD99, PRRT1B, MBTD1, OSBPL7, CLDN3, HDAC11, PAFAH2, ABTB1, ZBTB7B, KMT2C, FNIP1, NPIPB4, SLC2A4, OTUD7B, CFHR1, SMPX, MLPH, DLL4, TMEM144,
GM2A, ACVR1B, MBTPS1, SH3GLB2, FEZF1, VPS39, RCN3, SYTL5, PRRT2, SIRPB1, NR3C2, MARCHF2, USP12, BTN3A1, STING1, VWA5A, SLC5A4, GLYCTK, FAM114A1, RXRG, RUFY2, RNF10, CDC42EP5, DECR2, PCGF3,
SHANK2, TAOK3, BCL2L15, ZNF117, GOLGA2, CASQ2, BSDC1, PYCARD, GABARAP, IRF6, FREM2, IGSF9, HDAC5, CFAP20DC, ZNF585B, KMT5C, WNK2, IMPA1, MRNIP, MMAB, GLI4, AGR3, NAV1, APPL2, GSTA2,
ATP2A3, GCNT1, HBP1, RASL11A, PMM1, TNFRSF14, SMOC2, MRO, CASP5, TRIM38, ATP7A, MINDY4, SWT1, SEMA6A, HPX, TRADD, TMEM263, ZKSCAN1, EPHA8, ARRB1, TRANK1, STXBP2, PDK4, RSRP1, C3orf85,
LYPD8, CBFA2T2, LPIN3, WNK4, CGN, CCDC141, RNPC3, GSTK1, NBPF3, APOBEC2, ZNF808, GRK1, GOLGB1, SLC28A2, FKTN, GADD45G, ANO8, ZBTB48, SIGLEC14, SLC35D2, RRAGC, C2orf72, PRKCSH, EPHX2, SULT1C4,
TSPAN1, THAP8, MDM4, FRMD4A, REPIN1, PCMTD1, SIRT2, RASSF2, ADGRD1, DENND1A, LDLRAD4, PRODH, LMO2, ZNF862, LRRC19, C2orf92, C1QTNF3, DHRS3, BCAS3, OR4F15, BMP2, ZC3H6, MAN1A1, USP53, DAAM1,
ERBB3, GPBP1L1, C1orf210, ABCA5, CUBN, POMT1, SHD, TMPRSS13, CYP27A1, PLPPR3, ARHGEF28, CYB5D2, RHBDL2, MUC3B, IMPG2, ARPIN-AP3S2, RNASE4, SLC12A6, ECHDC2, SLC25A6, CPNE6, TMPRSS2, ZNF844, BSPRY, BCAT2,
C17orf113, PLEKHG4, AIFM3, IGFBP2, C1D, SLC2A14, THSD1, MARCHF8, DGCR6L, ADAMTS13, MTMR11, ZNF432, RALGPS1, STX19, RNF146, WBP2, GJB1, GALM, NCF4, WASL, ABAT, DENND3, TOM1, PEDS1, CDHR1,
FLVCR2, MYO16, ITM2C, ZNF888, ZNF493, C11orf52, CRACDL, TPCN1, MYO1A, TSPAN10, NDRG1, GPR37L1, LTB4R, APOD, CCDC146, TCAIM, TNFAIP3, SKAP2, MMUT, PTPRF, MVP, SPAG4, COXFA4L3, PIK3R3, STAT5A,
ZMYND10, TSPEAR, MINDY2, NPIPB5, MOSPD3, CASP7, APOLD1, TMEM132B, SIRT7, CDKL5, RNF5, PLA2G6, PCSK5, MPP7, FANK1, ZNF45, CCL14, BCO2, CABYR, OLFML2A, HS3ST6, HOMER2, CATSPERB, UTY, RTBDN,
FRAT1, MEGF6, GAS2, HSD11B2, SOCS1, CLN3, SPSB3, LASP1NB, STK38, ZBTB7C, CDK18, ATF6B, ZFPL1, RERE, R3HDM2, HOXA5, ARMC2, LYRM9, SLC39A5, AMOT, PBLD, HDHD3, MYCL, NLRP4, ADCY4,
ARX, GRAMD1C, LAMP2, LETMD1, KIF20B, CLDN15, TAC3, ACSM3, ROPN1B, C20orf96, STAT2, FAM221B, CEL, ZNF506, PRKCD, TMEM72, ZNF577, GRTP1, TNFSF10, DUSP22, PML, IL17RC, NIPSNAP1, UBE2H, ZNF26,
BCAS1, CLDN18, PRKCE, LPP, MIEF2, ACRBP, RARRES2, SPATA6L, PDCD4, RASD1, EMX1, HOXC6, TTLL6, ATP2A1, MYO6, GAS6, IGF1R, MTSS1, ADD3, ENPP1, SOWAHB, SLC25A20, IFIT3, CELSR3, ABCC11,
ANKRD24, NDRG2, ITPR2, B3GNT8, ALDH1L1, HOMEZ, WBP1, SDCBP2, YPEL5, GATA6, TMEM143, GAA, LOC102724560, MUC5B, TMT1A, SDC3, LRRC27, ZNF91, ELMO2, IFIT2, APOL3, FOXO4, WDR72, PIK3IP1, ITM2B,
TSLIG3C, CASP1, LY6H, SCIN, ANKFN1, TSC2, SHISA2, EXD3, DCST2, ATP10B, CDPF1, NAIP, CORO1B, NECTIN4, EHHADH, PPP1R12B, LIPC, FZD5, RAB11FIP1, CTDSP2, PCED1B, PSMB10, ZNF605, DHTKD1, ACAD10,
SH3PXD2B, ALCAM, APOBR, PINK1, SPOCK2, CDKN2B, MXD4, IL17RD, QPRT, SPACA4, THBS4, ALDH1A1, HCLS1, CFAP53, ZNF367, CYP4F2, TLR3, METRNL, ANG, NAALADL2, PTPRH, PELI1, VTCN1, ARHGEF10L, ZNF140,
NOL4L, WASHC2A, GRAMD2A, TSPAN3, MPV17L, PKIB, HADHB, CXXC4, SCPEP1, PECR, CCL25, TMCC2, CHD3, NBPF11, HSD17B4, NCKAP1L, CRIM1, TENT5C, PLA2G10, ATP6V0A1, OGA, SACK1E, ZNF211, TMEM8B, CES3,
ACCS, TTLL3, ZNF513, ETV6, IP6K2, FUT2, CAMK2N1, HOOK2, IL3RA, ABCA12, ST6GALNAC2, MSLN, CYLD, MOK, HOXC4, B3GALT4, BTNL3, ILDR1, NUDT16, OTUD3, RENBP, ABCA3, ATP2B4, SELL, TAPBPL,
TMEM45A, AXIN2, CYP4F3, PGAP1, SESN3, NAPSA, BAZ2A, PCDHGA5, SEMA6C, PRR15L, PIGU, PEPD, PRICKLE1, RBBP8NL, KRTAP5-1, ATG14, ZFTRAF1, FRAT2, SDC4, LITAF, ZNF84, PIK3C2B, FOSL2, THRA, SYTL2,
RASA4, WBP1L, FTH1, SCARF1, KRTAP5-11, GSDMB, SNX33, MAOA, ALS2, ADRA2A, GGACT, FAM110C, INAVA, MAN1B1, EXOC3L1, FA2H, SLC24A1, MAGED1, UNC5CL, SSH2, ALOX12B, FAM3B, ADAM32, CARD16, ITIH3,
RCOR3, LLGL1, FOXO6, PROC, CAPN3, SMIM5, PRR5, ELF3, JAG2, ALDH6A1, RSPH3, NLGN3, SPACA9, HFE, PGM2L1, WDR59, OR52E4, CAMK2G, ZXDC, SPTAN1, CNGA1, GFPT1, PPP2R5B, SLC24A3, RXRA,
TNFRSF25, UBL3, STAC3, ASTL, HS1BP3, PLA2G2F, WNT11, GNPTG, EPS8L2, TRIM52, CSAD, TSC1, NATD1, FCGRT, DNMBP, ANKMY2, MAST3, DQX1, F7, SECISBP2L, EGFL7, CDK14, SPRR1A, PIP5K1B, PLEKHA5,
ZNF564, SH3BGRL2, ZNF69, FLCN, PIK3C2G, ZNF185, RAB5B, SFTPA2, ZFYVE26, ACSF2, PDXDC1, C11orf16, PPIAL4C, CSTPP1, B4GALT4, SESN1, RASSF4, SPG11, C2CD5, YPEL2, MKRN2OS, MKRN1, GLOD5, ANO9, SLC12A7,
ZNF775, HINT3, UBN2, MNMIP1, HLA-DMA, PLAAT4, CREBRF, KCNH6, ITFG1, CYP4F12, CDKN1C, SMAD3, ZNF189, SLC10A5, DVL2, SETD2, RNF186, PLA1A, SCARB2, TBX15, TMEM92, HABP4, CD164, VPS37D, PITPNM2,
SLC22A23, ZDHHC11, POFUT2, TJP3, ZNF616, PKLR, BCO1, UPK3B, SNORC, SLC15A2, CUL9, DSTYK, RPS6KA2, TRAF3IP2, GPCPD1, DTX4, WFDC2, TNRC6B, RAB26, KLHL36, CYP17A1, DNAJC28, TMEM44, COQ8A, SAMD5,
ANKRD36B, SATB1, INPP5J, SERTAD3, CDKN1B, XYLT1, MX2, IRF1, SLC17A5, TTBK1, HOXB13, DGAT2, WASHC2C, ERV3-1, GPR65, ANXA13, NOVA1, TMEM139, ECH1, SLC25A29, TNXB, BTNL8, ZNF44, SH3YL1, PLA2G2A,
PPARA, SLC35A2, MYH14, KLHDC1, NRCAM, MARCO, SPTLC3, ZNF362, TNFSF13, NPIPB2

Down-regulated or lower (1788):
CYREN IL20RA CTNNB1 KLF10 DSCC1 BIN3 SELENOK ANXA3 DIS3L SNRPA1 ALKBH2 OLA1 ATG16L1 PRSS58 NAP1L4 SLC35F2 HNRNPAB MIURF VCP NAXE OBI1 ACBD6 PES1 ITIH2 NAT10
SLC52A2 RPAP3 DDN CHORDC1 NOL11 PDCD5 UBE2F GMPPB USP1 LCK ABCF2 EGR1 BOLA2B METTL21A SLC7A1 SPAG1 MAP3K8 AARS1 MEMO1 POLR2H CDC7 MNS1 NEMP2 TOP1 IL26
ABCG2 MAP3K20 S100A2 GART CDC25A ZNF678 CHST11 NPM3 POLE3 C11orf24 SLC25A15 SELENOI GMPS ATP1A4 ATP2B1 MFSD2B TRMT2A PRP4K AK8 TXNL4A GRK2 LRRC42 PLK2 NCAPH2 ADSS2
LTV1 NES CYP24A1 C4orf46 ANKS6 DDX39B DDX47 MAD2L2 DHFR LIMS1 BICD2 AOPEP TOMM40 POTEF SNRNP40 CRACR2A TFDP1 IARS1 SLC39A8 AHCTF1 PPIB AKT1 NDUFAF6 PCBD1 EGLN3
SLC25A5 CENPX PRIM2 GEMIN5 NUP54 PMEPA1 SMYD5 UBE2J1 FAM216A HMCES CALHM3 MAL2 POLA2 AP1S2 EPOP PSMG1 METTL8 TIMM44 EIF2S1 TRA2B PDCD2 DMKN PIGX GJB2 ZNF367
XBP1 SMYD2 PYCR1 HSPE1 PSMD13 PPID CERK ERRFI1 ATE1 KRR1 ATXN10 RFC5 SRD5A1 OAT RRM2 ASNS COASY FBP1 RPN1 RCC2 ISM1 TMEM9 TFRC SPRR2D ATG3
PSMD14 LRRC59 PGP SHANK1 DHX36 CTNNA2 RNASEH1 GMNN TNFSF4 TUBB3 CHAC2 LRR1 LRRC8A MLH1 TBXAS1 IL17RB SUZ12 CXCR1 SPRED2 MRPS9 KRT6B LPXN GPATCH4 SHB CHUK
POGLUT3 SMIM3 PIH1D1 YRDC HSD17B2 SACS UGP2 MTHFD1 UBASH3A STIP1 NME1 BAG2 PLXND1 OTULIN UBE2V2 RAI14 DNAJB11 LRRC8B UBR1 FBL HMBS HOOK2 NOP14 LPGAT1 PDIA4
NTSR1 ZIC5 NIT2 MCM6 CTNNBIP1 ITGB7 DDX52 COA4 CEMIP PLEK2 AIDA RB1 DCAF13 PDPK1 LOC102724023 MRPS27 MYOF NTMT1 PPP2CA TMEM62 CLEC11A MRPS23 FAM81A MASTL NDUFAF7
SINHCAF ITPRIPL1 TSEN15 TOMM6 TBC1D30 RAN PAFAH1B1 RANGRF YAF2 NAA20 SLC2A8 SLC43A1 ANTKMT CTPS1 DDX18 TBL3 ANXA6 TMSB4X TMSB10 PUS7 YEATS4 NPM1 LSM10 NAA25 ARNT2
DHX15 LAMB1 TMEM50B METTL5 ORC5 TUBGCP4 JMJD7 XPO6 RFWD3 TACC1 FLNA SRSF10 UBE2E1 AP3M1 TUSC2 PET117 STN1 NIFK ZNF485 NSUN5 COPS3 PSMC6 EPHB6 ULBP3 RBBP8
RPP21 S100A11 BPNT2 IFT88 COA1 POLR3G OSBPL8 RAB6A ZNF395 MEA1 DEDD2 SMARCA5 HNMT PAICS PCLAF LYPD6B CYRIB FUCA2 RPL39L POLR2B ZFR TRMT11 ACOD1 XRCC3 FAM89A
CORO1A ZMAT5 PKMYT1 PITRM1 VMA21 DDX10 PCGF6 HBA2 METTL26 ARMC10 NEIL2 POLR3F HSPA4L KIFC3 MACC1 ZNF511 MRPS34 RFESD EZR TUBA4A TNFRSF6B NOC4L LEO1 IDE SLF1
HPRT1 PRIM1 RND3 CDK4 TIFA CISD3 LARP4 PLEKHF1 MRPS31 TNFRSF1B DNAJC9 CCR6 LSM12 ZNF232 SF3A3 DUSP4 MRPS2 MAP2K4 DCUN1D5 ASB4 SLC20A1 C12orf75 SLC35B4 PDS5A RRP1B
GPHN TRIM16 PYCR2 CBR1 PERP KNTC1 POP7 RIOX1 SRXN1 CDC6 RIOX2 C19orf33 EIF5 TM4SF1 TRERF1 LRRC58 CCND1 YAE1 RARS2 INAFM2 HSPA9 PRPF19 UGGT2 HNRNPR NAA15
NLN KLF2 GARS1 UTP20 CLSPN PTPRN2 NUP88 EIF2B3 CHEK1 POLR1F PPP1R14C ARPC1B RNGTT DNAJC5 GSR PACSIN3 QTGAL ICAM3 CENPU CHSY1 FAM3C ATP13A3 PNO1 IQCC RBBP4
TMED7 RNASEH2B CDCA7L FEN1 S100A4 VSNL1 LAS1L WSB2 LMNA NFU1 TMEM138 EIF4G2 WDR77 DPY19L1 RFC2 NXT1 KRT6A DHODH DLGAP3 GSTO1 TPM1 SLC25A21 CARS1 AUP1 SHLD2
UBE2N TGFBI CCT4 NUDT5 HYAL2 TANC1 LRPPRC WT1 KIF9 SRRD CLCF1 HSP90AA1 IPO4 MAFF COL17A1 WDR46 ETV1 TIMM23 GTF3A FASTKD4 RLIG1 SRFBP1 PCDHB16 RBL1 PDE12
CHD1 TOMM5 HGH1 POLR1B PHLDA2 UBA2 HUS1 ASB2 TPD52L2 FAM8A1 ST6GAL1 RANBP2 ETV5 NUP205 LLPH EEF1E1 ACOT9 CEBPD MPP3 ZMYND11 TANGO6 SRPRB LURAP1L SFXN1 UBE2T
CKLF COXFA4 OTUB2 CTSE PPP5C AFAP1L2 FOSL1 BOP1 HNRNPF CCL20 MAPKAP1 PFKP CNTNAP2 TPM4 CLIC4 FXN ALG8 NOC2L EXOSC2 DLC1 WDR89 STK17A PPP1CB FTSJ3 MTERF3
M6PR UBIAD1 F12 CLN6 C1orf122 VDAC2 ANXA2 SLC7A8 EXOSC4 MRPL3 FBXO45 SSRP1 DNM1L FARSA EIF2S2 IGFBP3 IER5 ANAPC7 SERBP1 TM4SF19 CUL3 LIF DBR1 MAGT1 ATL3
HNRNPH3 PON2 SH2D4A CCDC59 PTDSS1 GPR180 PLCD3 MAK16 RAB5IF RHOBTB1 ANAPC5 POLR2D EI24 AHCY POLR1D CUL1 COLGALT1 SFR1 PRPS2 SPRY2 HSPA4 GADD45GIP1 ANTXR2 CCNQ NUP153
EED S100A10 BYSL DEGS1 NUDC ETV4 ELOC ARMC6 ZBTB2 DDIAS CD320 TNNC1 ARL2 TMEM223 SRP68 HM13 NKD2 SAE1 TUBGCP3 GLS2 NSMCE4A UHRF1 PDCD10 RCAN2 DDX46
RFC4 MRM1 LYRM4 ZNF639 NOL6 SAAL1 TEDC2 TAF4B EMC6 TMEM185B TUBG1 PGAM4 CHCHD2 TXNRD1 ADORA2B FAF1 ELOVL1 BUD23 SMC3 ARPC5L MRPS30 EMG1 PCNA DEPDC7 CENPH
UTP4 UBE2L3 TCF19 MRPL19 ACER3 PLAAT3 PTRH1 IPO9 SYNGAP1 TMX1 MYEOV AP1S3 ZC3H15 SLC5A6 HELLS PRPF31 STS NOL8 DNAJA1 TYMS PPIL1 SATB2 CD9 LONP1 RNPS1
PLK3 PDAP1 HARS1 NMT1 TMEM109 PAXX NIP7 KLK6 HOXA11 PSMC1 MIPEP RCL1 ENTR1 SOAT1 MRTO4 DCTD ALKBH8 NAPG U2SURP WDR36 COA7 RCC1L CTNNAL1 EIF5AL1 RPP40
TLR4 PARP1 DPYSL2 FUT4 TRMT61B HS6ST2 TPP2 MCM8 KIF2A C9orf78 SLC36A4 PRKD3 NUP42 MORF4L1 ITGB3BP PPP2R2C UTP25 TNFRSF11B ADAM19 PARP2 FAR1 COMMD5 TRPM2 EARS2 YWHAG
PHB1 DNAJB1 REXO2 PRMT1 ITGB1BP1 HCCS TRIB3 TIGAR AK6 MSTO1 C8orf33 PTP4A2 DPH2 AVEN MYDGF LARS1 DNAJC21 PRPF4 TRIM27 LACTB2 CRELD2 RRAD TJP1 LOC112694756 SLCO4A1
CHRNA5 NT5C RAD23B CANX PRPS1L1 GINS3 SBSPON PFN1 AHR TSEN2 FLNC SYPL1 PSMC5 RMDN3 ITPA DCBLD2 VKORC1L1 HAT1 GDI2 PSD3 PSAT1 PANX1 NETO2 CUL4A RGS16
NSUN2 CCDC137 UBQLN4 GGCT ATP5MC1 TNIK CACYBP CHPT1 CCT6A ST3GAL4 AAGAB BTG3 PDCD2L EIF4H METTL23 MTLN HSPA5 XPO4 HCN1 VOPP1 DESI2 RABGGTB RPRD1A RTRAF MRPL14
RBP4 PDSS1 PKM UPP1 TNFRSF10D DUSP14 EIF4E SNTB1 HEY1 SSBP1 MTDH KRT8 NUP50 CAND1 HIGD1A ATIC HIVEP3 SUCLA2 HDAC2 CTU2 MSH2 NOP16 ABCE1 DDX1 TMEM38B
TUBGCP5 CERS2 ENOPH1 ATP6V1E2 CNOT9 POLR3K FASTKD2 MIS12 HSP90AB1 BICD1 YARS1 EEF1AKMT4 SZRD1 EVA1A PEA15 KRT7 PSMC4 LYAR POP5 PLRG1 ASPH PRPF40A FERMT1 EXOSC8 ICMT
BZW2 ISOC2 DPH3 WDR4 FHL2 ACTR5 HOMER1 TUBB PRR7 ATAD3B OSBPL3 S100A3 POLDIP2 PTRH2 CSTF2 SRSF1 B4GALT2 GTF2F2 EEF2KMT ANO1 FBXO5 MAP3K5 CDCA4 MCUR1 PRPF38B
WDR12 F3 ELOVL6 RPE LYN UGCG RBM28 ADSL SMCHD1 TMED2 PRMT5 MRPS35 NCKAP1 PPP2R3C HNRNPU DPM1 DNAJC8 LRRC2 TXLNG CHCHD4 DHX33 BCCIP SH2B3 PI16 NAA50
HSPA8 ACY3 SEH1L TMEM64 NUS1 LGALSL RAD51C OXGR1 MTFP1 MYH4 PRELID1 TMEM33 EXOSC9 ENDOD1 TRIM37 MLXIPL MRPL24 FAIM2 GALE SLC25A17 PSMD12 PYROXD1 ADRM1 SLC35B2 PDK3
CRIPTO RAP2A MYBL2 DNAH14 DENR USP7 BLMH NGRN TRAP1 SEMG1 PITPNB RPS6KA3 TSR1 TOR1A FDX2 DNAJA2 ORMDL2 IFRD2 RRS1 SLC16A3 FIRRM RASSF3 PINX1 PWP1 CFAP298
PGAM5 SPNS1 THUMPD3 HAUS2 NUDCD1 BMAL2 ANKEF1 CDC34 TLCD3A CCT8 BRCC3 CNBP CEACAM6 SNRPD2 EIF3I UBQLN1 HSPA14 TRPV6 ACY1 DHX30 DARS1 ID1 POLD2 TNPO1 ARIH2
ETF1 G3BP1 FASTKD5 GPS1 SLC19A1 PSMG3 MPV17L2 INO80E CAP1 WDR75 OCIAD2 SHMT2 PRNP DNMT1 RCC1 TTC27 PCNP KGD4 PRMT6 SPINDOC LHFPL7 AGPS HIF1A PAK1IP1 TEX30
HPDL GLRX2 PDCL3 PALB2 NAE1 TINAG FJX1 MARS2 S100A9 TARS1 PIWIL1 E2F6 SMIM29 RAD51D MRPL17 DYNC1LI1 APOH MAT2A KYAT1 SOWAHC NUP85 HERPUD1 DCTPP1 DUS1L TIMM22
GPD2 CHAF1A GRID1 PPP3R1 ZNF239 EXOSC5 GLO1 PPY TCP1 ZMPSTE24 ATF4 KRTCAP3 COLGALT2 SNU13 UBASH3B NUTF2 ANAPC13 ALDH3A1 EEPD1 DIAPH1 TBC1D15 SOAT2 MANF SLPI CHAC1
GLB1L2 TIMM8A TMEM97 TRPV2 IDH3A CLTB AEN MCM7 HACD3 RRP7A CCDC47 TCOF1 NAB1 MST1R KRT19 NUP62 PARK7 SBDS MCTP1 PSMB1 PROCR EXO1 PBX3 ZNF83 PLIN4
RPL7L1 CENPQ SEPTIN11 RRP9 SLC35B1 DUSP5 MLKL LCMT2 PPP2R1B TEX10 LDLR CHD1L MCM4 CCDC138 COPRS EIF2B2 E2F7 PNPT1 GNB1 PDCD11 TGFBR2 MAP4K4 SPRY1 WDR3 ATOX1
SNRPB FBXO22 CLPP NPR2 FKBP4 XPO5 FABP5 PUS1 TFF2 LETM2 DRAP1 SDAD1 SMAD5 B3GLCT UCHL5 EIF2B1 ATAD3A PRDM8 TINAGL1 SLC2A1 E2F3 MRPL39 DENND5B CENPO TRMT10C
GINS2 SPRED1 PSMC3 KTN1 PPP1R14B STON2 SLC71A2 RABL3 UTP18 ZNF200 GEMIN4 MRPS11 PRMT3 MAP2K1 SLC16A1 MRPL32 TTC39B CD46 AK2 RRAGA MCM3 XRCC6 NAA10 SLC38A1 E2F8
CCN2 PUS7L GPAT3 METTL1 METTL2A SSR3 UBE2NL KCNA10 CAPN2 PSMB5 MTHFD1L FKBP1A KCTD15 RRP8 UTP6 ID2 USP39 ARL6IP4 FKBP3 SRP54 MTPAP TGFBR3 ROCK2 CISD2 TFAM
MED12 SRMS NQO2 RPF2 RPP25 MRM2 SERPINB5 API5 FARSB PWP2 GNPNAT1 PAGR1 AIMP2 CAVIN3 RELT HOOK1 NDUFAF2 MRPS26 MYL12A SVIL KAT2A AP1M1 BEND3 CCT7 PIGW
PSMD3 C1QBP TMEM70 TREM1 HMGA2 PPP4R1 POLA1 CPSF3 EIF2S3 PSMD2 MRPL18 HNRNPDL TMPRSS3 TOR3A HBS1L E2F2 EIF4EBP1 EMP1 UBR7 HAUS6 MARS1 NUP62CL PHF5A CDC45 PTGES3
FDPS UTP11 PRORP RAI1 IMPDH1 S100P SDR16C5 PMS1 HAS3 PSMD1 MTAP PHC2 PSMD7 EPHB3 GLRX3 RAD51 SGPP1 LRRC8D B3GALT6 CANT1 TUBAL3 EIF3J BRIX1 HDAC4 DNAJC15
HNRNPK PAWR WDR5 MYO19 CEBPG IER3 GFM1 ANAPC1 RRP12 EIF4A1 L2HGDH NUBP2 YBX3 CSE1L CDV3 UBL4A JMJD4 ASCC3 DTD1 NUP93 HAUS1 EIF3B PALS2 DCPS PPM1G
SRP72 SPCS3 RMDN2 XTBD1 CLDN2 KYNU XRCC2 UCHL3 MRPS16 TRMU RRP15 KIZ BCL7C B4GALT6 PCID2 EPRS1 SRSF2 ARHGAP10 DNLZ AIPL1 CAPN8 DONSON PDF EIF2B5 GEMIN6
ABLIM3 MRPS18C ANXA1 UFD1 TNFRSF21 NMD3 SLX9 SLC25A32 ACTG1 MYC PRKDC ABTB3 MMD SPRY4 SLC39A10 SLC25A10 ABCC1 ASPRV1 PRSS2 TPM2 SPINK4 TMEM147 PALD1 TFB2M INTS13
GNL2 RPF1 EXOSC3 UBE2M CDK2 JPT2 HNRNPLL HPSE SVIP NOC3L WDHD1 KRT18 EPHA4 DUSP12 AIG1 SGMS1 HAUS7 PA2G4 MSX2 PSME4 PCMT1 SENP3 RNASE7 TIAL1 LRP8
ACMSD SNRPG NUFIP1 UGT8 CAPZA1 CHCHD3 COPS2 MESD PANK3 SENP1 ACLY EFTUD2 POLE4 LGR5 PELO CCT5 PPP1R35 NFIB MILR1 NUP155 PPAN-P2RY11 MRPS15 BZW1 WDR43 HMGA1
HSPA12A MAPK1 MRPL4 MIOS CD244 CCZ1B BTF3L4 PTPN11 CPSF2 NR2C2AP CFAP97 FAIM SCCPDH KLHL3 SAP30BP ZNF706 RIOK1 TWNK BOLA2-SMG1P6 RHOC ATP1B3 XRN2 TOMM34 SIGMAR1 NAMPT
DUS3L TPM3 AQP5 ATAD2 ADAP1 NOM1 SPOUT1 PSMA6 HSPBP1 SHC3 CMSS1 KEAP1 FLAD1 POLR2K CMC2 FANCI BRMS1L PLP2 STXBP4 KPNA3 EIF5A2 SCFD2 ERO1B UMPS BCL2
MDFI TMA16 MRPS10 SNX5 AGPAT2 TIMM10 HSD17B1 LY6E RFC3 STT3B NAT8 CACNA2D4 GOLGA7B DDX19A CNOT10 MCM10 DGKG RDH14 HAS2 ENO1 STYXL2 SYNCRIP TREML2 FANCB MSX1
RASGRF1 RSL1D1 COX20 MORC4 MON1A IMP4 NRROS EPHA2 MPHOSPH10 BRCA1 UBE2D2 PAQR4 DDX5 YWHAE NAA30 HAUS8 PTPN12 URB2 GFUS TIMM21 UBXN8 EIF5B MOB4 UBE2D3 NLE1
LRRC20 THOP1 ECI2 ACSL4 GLMN QNG1 NCBP1 CAB39 ANKH PPRC1 FGF19 CTBP2 PSMA3 MFHAS1 CDK2AP1 RBM14-RBM4 PTPN14 THAP7 CCDC85B TRMT6 XRCC5 CDC123 GSPT1 MRPS22 IGFBP4
RXYLT1 CCDC124 NSA2 RUVBL1 AGPAT5 ILKAP UBXN2A THAP11 CDCA7 METTL9 POMP YDJC SLC25A19 SLC12A4 POLR1G RIBC2 DNTTIP2 CALR ACTR3 ZNHIT6 RNF145 PTCD3 LSM6 PHLDA1 LDHA
EIF1AX ARL4C RNASEH2C NARS1 CDKL1 TTLL12 EFNB2 CCT2 ELAVL1 MPHOSPH6 MTRR ECPAS STARD7 MMS22L STRBP DEK ESD LEPROTL1 XPOT DNAJC10 COPS6 NOLC1 B3GNT2 DCLRE1B MACROH2A1
ING1 TMEM123 CEACAM5 PPP1R1B DDX28 PUSL1 TOE1 CEBPZ CARS2 MPC1 GRWD1 BEST3 UBE2I CHAF1B NRP2 SLC7A11 CMC1 SLC25A13 SUPT16H NME2 INPP1 PSMC2 NOL7 UCK2 POLD1
ACSL3 IFT25 SRSF9 SLC4A7 HEATR1 TIMM9 MCMBP GRPEL2 ZKSCAN2 C19orf25 MKKS COX11 AGO2 PLAA NKRF BMP4 POLR3E FUBP1 POGK UTP15 TNFRSF12A GPN3 CBX3 PSMB2 NOL10
PDE4D ERVMER34-1 OGFOD1 NOP58 NUP58 UTP14A CAMSAP2 GPT2 SLC6A6 VRK2 PUM3 SLC38A5 TIMM50 DHX37 GPR3 ENTPD1 PABPC4 DKC1 DCLRE1A ELOVL5 MND1 CCDC86 CIMIP2C SLC39A1 SDF2L1
CLIC1 PQBP1 GTPBP4 CSF2 AHSA1 TARDBP TGFA RARS1 ASCL5 DDX56 SMURF2 COL4A2 ABCC4 PCDHB11 BMS1 KARS1 RAD18 HNRNPD CHST15 KNOP1 IL17D RCN1 PFAS IPO7 YTHDF2
NHP2 YWHAQ USP48 LGALS1 MFSD12 SUMO2 PPA1 VCL DHX9 WDR74 ALDH3A2 CALB2 CLPTM1L FADD BTBD16 CDC42SE1 HSPD1 SLC1A5 IWS1 KPNB1 SF3B2 POLR3H APEH PAFAH1B2 IPO5
ASAH2B FANCC GATC ZNF593OS HMOX2 PSMD11 NOP56 MAPK9 YARS2 MALT1 FANCL DIMT1 RGS19 LGALS3 CPSF6 NASP TRMT61A DUSP6 SRSF7 TNFRSF10A PDIA6 HSD17B12 DENND2D EIF3M CSNK2A2
NANP TNS4 CUL2 EIF3C SLC25A39 PSMA2 ARPC2 GRB10 SLC15A4 DUT ERVK3-1 DPH6 EMC8 LRRIQ4 VBP1 KLK10 ADGRA3 DDX3X GNL3 SH3TC2 ALG5 ACTL6A PLB1 PYCR3 CTSC
IPO11 BCLAF1 YAP1 SMARCC1 RPUSD2 UBE2K CTR9 SEC11C DNAJA3 PM20D2 YBX1 MCFD2 KPNA4 TIMM13 VARS1 KRT78 RAB20 USP14 PSMA7 AREG RRP36 LMO4 AIFM2 GTF3C4 RANBP1
ELAC2 SSB PPIF ARL4D MYBBP1A PSMD6 IVNS1ABP ANXA5 ASF1A TIPIN POLR2I MFSD2A POLE2 PSMA1 CCND3 RPL22L1 ARPP19 PSMD8 NCEH1 SERPINE2 INTS6 CCT3 AATF CENPV UBA5
MTREX DNA2 NOP9 HSPH1 DNAJC3 RNF138 STX3 THOC1 NAF1 LRIF1 TOPBP1 C11orf98 RALY CA12 IL1R2 MYO1B TIMM17A CATSPER1 SH2D3A S100A6 NOP2 GCFC2 TIMCC B3GNT3 SERPIND1
RAB10 BATF EHD4 LIN9 TYRO3 ITPKA EIF4G1 HUNK GPR55 RDH10 ZMYND19 C5orf22 DPM2 EMP3 GOT2 PPARG HSP90B1 CNIH3 PDIA3 TMPRSS4 IFNGR2 STEAP1 EXOC6 PHTF1 MRPL37
FTSJ1 EBNA1BP2 GCSH SLTM SET PSME3 REXO4 NABP2 PFDN2 CBFB ARHGEF12 WARS1 SERPINB8

Study: GSE168602, GSE168604
